Organism: Homo sapiens
Source: Harmonizome dataset Carcinogenome Chemical Perturbation Carcinogenicity Signatures
Set type: small molecule perturbation
Association: gene-small molecule perturbation associations by differential expression of gene following small molecule perturbation
Measurement: gene expression by L1000 assay

Increased expression (18):
LOC122526780 CASP2 SUV39H1 IKBKE LOXL1 SESN1 SSX5 SP140L EIF2S3 MTA2 PLEKHG5 UTRN INCENP APOLD1 RRAGB GINS4 XRCC2 PLVAP

Decreased expression (7):
- MRPS16 (mitochondrial ribosomal protein S16)
- POLR2I (RNA polymerase II subunit I)
- PPP2R5E (protein phosphatase 2 regulatory subunit B'epsilon)
- MAPK13 (mitogen-activated protein kinase 13)
- PLK2 (polo like kinase 2)
- HSPA8 (heat shock protein family A (Hsp70) member 8)
- PLK1 (polo like kinase 1)

Gene list: CRCGN015_MCF10A_48H:G20
2,4-dinitrotoluene 33.0 um perturbation at 48 h in MCF10A (Carcinogenome)
